Organism: Homo sapiens
Source: Harmonizome dataset LINCS L1000 CMAP Chemical Perturbation Consensus Signatures
Set type: small molecule perturbation
Association: gene-small molecule associations by differential expression of gene following small molecule perturbation
Measurement: gene expression by L1000 assay

Increased expression (176):
ARID3B, CALB1, NOTCH1, CSNK1G3, ZBTB18, ACAA2, ACTL6B, SAMD9, SLC17A9, DEFB1, PRPF38B, MPHOSPH10, LRRC8D, MTDH, PCMT1, NDUFV2, FAM30A, GFPT1, ARID3A, UBE2V2, PJA2, COL5A1, ATP1A1, SH3PXD2A, SMC4,
SPON1, CEACAM1, SYPL1, TFF2, DEPTOR, HSPA4, SPIN1, MCFD2, CCNG1, NUP133, CCT7, LOXL1, ROCK1, KCNK5, SSR3, COPB1, FUBP1, ARNT, ACVR2A, SERPINA10, TMEM47, SLC22A7, FAT4, THBS2, RAB2A,
F11, FGF7, ACTA2, CSDE1, AKAP11, RIDA, GCNT1, ZDHHC13, URI1, ALPP, SLC12A8, NSD3, LMTK2, BSPRY, MFN1, HNRNPH3, ACTR2, KCNQ1DN, HPS5, STX11, SERTAD2, ARPC5, THOC1, TUT4, LDHA,
WWC2, IVNS1ABP, ODC1, SERPINB10, PPID, NRG1, LRRC42, STMN2, TTC3, ADSS2, WAC, HSP90AB1, DOK4, ANKRD27, DHPS, CDV3, ANKS1B, PRMT2IP, RPL7, WT1, CRP, MCM4, C11orf58, CDK14, APOF,
KHDRBS2, AOX1, CCT4, SLC22A8, SLC35E2B, RAP1GDS1, SLC38A2, LTA, PCBP1, EIF3M, RPS7, SUGP2, BHMT2, MAST3, PNOC, NHLH2, CDH11, HIPK1, ULBP2, VGLL3, LUM, DHX9, GLI3, SERBP1, SARS1,
CR1, ARL4D, SMPD1, CDK5R1, KRT16, HADHB, B3GNT2, SLC43A3, CYP2E1, PPFIA1, ENC1, FNBP1, RPS8, CLIP3, LRRC32, AHCY, DHFR, HOXB3, CDKN1A, RAB3A, TSPAN32, API5, WASF1, TRAK1, PLPBP,
FBXL5, MYH11, CASR, ADAMTS2, RAC2, CSTF3, IRF4, MUC13, SLC10A1, WASHC5, EIF2B2, DYNC1I2, KLK8, RALBP1, DUSP11, CALD1, AKAP9, CORT, PSMG1, PTGIS, SMAD4, MOB1A, SEC62, CEACAM21, RABGAP1,
RPL35A

Decreased expression (272):
TRADD, C1orf21, SUSD5, MYRIP, KLRB1, ASTN1, BTRC, HEXA, CD247, SMUG1, IQCH, CD1E, GALR1, KCNMB4, MCM5, PAFAH2, ECI1, MGST2, TXLNG, H4C1, TRMT2B, RPL13P5, MTMR12, BTD, AKT1,
EMP2, COQ7, GAK, SEMA3E, FBXL15, ICAM1, DTNA, ZAP70, KRTAP2-4, DIO2, CEP112, TBC1D30, RYR3, TTC12, TUBAL3, ZNF785, PITPNC1, NBEA, KRT33B, SLCO1C1, SORCS3, CD63, TYRP1, MICALL2, NME3,
PIK3IP1, ASPSCR1, OCEL1, ZNF484, SLC5A4, SYTL2, HEXA-AS1, LAMC3, TGFA, GRIA4, MLYCD, KLHL22, TPK1, DCT, ZNF500, TNMD, SPATA6, ADAT1, CD3E, CROCCP2, SLC39A1, ASB4, CAPN6, ZBTB24, MAGEB2,
TXNRD3, WRNIP1, NAGPA, CCDC82, ZFP2, THAP7, BCO1, IL17RB, KYNU, LINC01587, KRT31, PDK3, GRM5, SYNJ2BP, TXNRD2, SLC25A1, SEMA5A, LONRF3, SMIM2, SCAF4, C1orf115, PLAC1, WDR25, CRIP1, CD1B,
GPATCH2, LYPLA2, TMEM268, RALGAPB, DNAI4, CDKN2C, CENPM, MYBL1, ACADS, EN2, SUOX, SLC4A8, CD160, ADAMTS9, PNPLA4, NPVF, FYB1, ERVMER34-1, ZIC4, MCTP1, CTNNA2, DNAJC28, NME6, FAM186A, OR2J3,
CRY1, ABCD2, CHAD, CYB561D2, RNFT2, NFKBIA, CENPX, ZSCAN5A, MMP20, PEX11A, PRIM1, SYCP2, TSGA10, CAMK1, HNF4G, OCM2, EFHD2, B3GALT5, FRK, CLEC1A, BDNF, PKDREJ, SPIN2A, ZNF8, ZNF480,
PRR14L, H2AC8, LRP2BP, POGLUT1, SMO, FGF2, REL, CNOT2, PNKP, NKAPD1, CDH10, PMFBP1, ROBO1, ATP1B2, FABP7, ABHD17A, ABCG2, PWP1, NPL, LCK, SULT1E1, ZNF205-AS1, ADAP2, XCR1, LY6G5C,
HFE, TRIM9, STX4, GTPBP10, TBX3, CSF2RB, CTPS2, JHY, SLC30A10, FAM114A1, SFMBT1, SAP30BP, PRKCZ, SIGLEC1, OR7C2, DCLK2, CRAT, GNPTAB, LYZ, B3GALT4, CDADC1, ZKSCAN8, SMPD2, CCDC121, TNN,
PHKA1, FBXL7, USP36, WDR45, HOXA7, ADORA3, BTBD18, PPARGC1A, LGALS3, MYO3A, PLP2, ZNF10, POP7, IRX4, CD86, SLC45A2, CFAP44, THAP10, BTBD7, CAPN9, LHCGR, PIERCE1, CD3G, TWNK, CD6,
PARP12, TYMP, EIF4A1, CSF1R, RIPK1, WIPI2, HAVCR1, LGALS9, H2BC15, EPS8L1, NDE1, TRIM45, EXPH5, TRMU, TAS2R1, PECR, MCRS1, ZBTB20, MTRF1L, ADGRL3, FBXW4P1, TIPIN, ZNF711, KIF13A, NLGN1,
CBLL1, TMEM208, RNF17, STAG3L4, ERI2, MTG1, AP3S2, ARHGEF40, BLVRB, ZFX, SLC9A2, DHX58, GOLGA6A, USP4, FSTL4, CHMP1A, G6PC2, CSNK1D, MCM9, LRP1B, CNTLN, RANBP17

Gene set: BRD-K44244207
